GSE217156_2_v_3_trpc1_mouse
Mus musculus (genes given as human orthologs), Harmonizome dataset RummaGEO Gene Perturbation Signatures

wt+lps heart strain c57bl/6 developmental stage adult sex male wt lps challenged time 4 h vs trpc1 / +lps heart strain c57bl/6 developmental stage adult sex male knockout lps challenged time 4 h (RummaGEO, )

Study: GSE217156
Link: https://rummageo.com/term-search?q=GSE217156
Set type: gene perturbation
Association: gene-gene perturbation associations by differential expression of genes across RNA-seq samples from NCBI GEO
Measurement: gene expression by RNA-seq

Increased expression (163):
ABCA4, ABCA5, ABCB1, ACP1, ANKRD53, ART1, ASRGL1, ATP6V1G1, AUH, BCAP29, BCAT2, BCHE, BDH1, BEND6, BHLHE22, BHLHE41, BLVRB, BTG2, CA11, CCDC122, CCHCR1, CCNB1IP1, CDC14B, CDKL1, CDKL2,
CDKL3, CEBPD, CERS4, CHD1L, CHDH, CIAO2A, CLASP2, CLSTN1, COLEC12, COX7B2, CPD, CTSD, CYB5A, DNASE2B, DPPA4, DUOXA1, EFEMP1, EPB41L4A, FAH, FBXL20, FGFBP1, GADL1, GCHFR, GCNT1, GDPD3,
GGA2, GOLGA4, GOLIM4, GRM1, GRM6, HBEGF, HDDC3, HMOX1, ID2, IFFO1, IFI44L, IFT57, IFT81, IP6K2, IQCK, JADE2, JHY, KANK1, KANK2, KBTBD12, KCNC3, KCNJ14, KIF9, KLHL14, LONRF1,
LRRC4B, MAGEE2, MAOB, MAP1A, MASP2, MBOAT2, MCM4, MEGF9, METTL9, MGST1, MIDN, MME, MPP2, MPZL2, MPZL3, MROH1, MRPL14, MRTFA, MTHFD1L, MTR, MTTP, NABP1, NAT9, NDRG1, NME8,
NT5DC1, NUDCD3, P2RY2, PCDHB14, PIGA, PKN1, PLBD1, PLEKHA7, PNMA8B, POLR3G, POP4, PPP1R37, PRKAB1, PSMC3IP, PTGIR, PTOV1, PTPRN2, PXT1, PYROXD2, RAB18, RAB20, RABGAP1L, RASGEF1A, RASIP1, RBP4,
RIMS4, RIOK3, RPRM, RRAD, SBK1, SFI1, SGCB, SLC28A1, SLC4A3, SMCO3, SNTB2, SPINK4, SPTB, STK35, STRIT1, SULF2, SYCP2, TACR2, TCHHL1, TEKT1, TEX15, TGFBR1, THOC1, TMEM271, TMEM273,
TMEM51, TRAPPC6A, TREH, TRIM54, TSPAN17, UBR5, USH1C, UTP18, WDR13, ZFP36L1, ZNF106, ZNF248, ZNF385B

Decreased expression (195):
ADAMTS12, ADAMTS2, ADPRH, AHCY, ALG14, ARHGEF19, ARL14EP, ASTE1, ATP13A1, ATP8B2, BEND4, BGN, C10orf120, C11orf68, C1orf226, C5orf34, CACNG6, CAPZA1, CARNMT1, CAVIN3, CCDC80, CCL27, CCNJL, CDK14, CHFR,
CHP1, CHST15, CISD3, CMTM7, COL14A1, COL16A1, COL1A2, COL3A1, COL4A4, COL4A5, COL5A1, COL5A2, COL5A3, COL6A3, CYFIP2, CYP26A1, CYRIA, DDIT4, DDX47, DMPK, DTD2, DUSP11, DYNLRB1, EI24, EIF3J,
ERCC2, ERP44, ESD, FARP1, FBXO34, FBXO44, FCMR, FN1, FZD6, GLIPR2, GPR161, GPR82, GPX2, GRAMD1B, GRAMD2B, H1-5, HACD1, HADH, HEYL, HJURP, HMG20A, HMGN3, HOXC9, HSD17B7, HSPA12A,
HSPA8, IAH1, IGSF10, ILK, ITM2C, JMJD7, KCTD3, KIF15, KIT, KLHDC4, KPNA2, LGR6, LRAT, LUC7L3, MANBA, MATN2, MCM6, MFAP2, MFAP3, MFAP5, MLH1, MMP2, MOBP, MRC2, MRPL55,
MTHFR, MUSK, MYL1, MYO5C, MZT1, NAA10, NAB1, NDUFA12, NEDD1, NID1, NLRP1, NME6, NUMBL, NXPE2, OGDHL, OIP5, OLFML2A, OPN3, PABPC1, PAM16, PCP4L1, PDGFRL, PDZD7, PHB2, PHLDA3,
PIGN, PLA2G4C, PLAAT1, POSTN, PPP6R1, PSMB5, PTTG1, PYURF, RAB6B, RBPMS2, RCN3, RERG, RMND1, RNF157, RNPEP, RPL29, RPL30, RPL34, RPLP0, RPS13, RPS3A, RPS7, RTRAF, RUNX3, SCARB2,
SDC2, SEMA5A, SERINC3, SLC25A22, SLC25A45, SLC38A1, SMG9, SPARC, SPTA1, STBD1, STK24, STK32C, SUFU, TBC1D4, TCIM, TDG, THSD4, TK1, TLCD2, TMA7, TMEM121B, TMSB15A, TNFRSF8, TNIK, TP53INP2,
TRIM15, TRIM72, TSPAN6, TSSK6, UCHL1, UHRF2, UNC45A, UQCC6, USHBP1, UTS2R, VCAN, VSTM4, WLS, ZBTB35, ZBTB45, ZCCHC3, ZFP14, ZFP57, ZNF644, ZNF697
